Organism: Homo sapiens
Source: Enrichr library LINCS L1000 Chem Pert
Set type: genes differentially expressed after treatment with a drug or compound
Resource: https://clue.io/

Up-regulated or higher (16):
- BTG2 (BTG anti-proliferation factor 2)
- CDKN1A (cyclin dependent kinase inhibitor 1A)
- CYFIP2 (cytoplasmic FMR1 interacting protein 2)
- DDB2 (damage specific DNA binding protein 2)
- DGKA (diacylglycerol kinase alpha)
- FAS (Fas cell surface death receptor)
- FDXR (ferredoxin reductase)
- GADD45A (growth arrest and DNA damage inducible alpha)
- GOLGA8B (golgin A8 family member B)
- INPP1 (inositol polyphosphate-1-phosphatase)
- MAOA (monoamine oxidase A)
- MT1G (metallothionein 1G)
- NPEPL1 (aminopeptidase like 1)
- SFRP1 (secreted frizzled related protein 1)
- STOM (stomatin)
- ZMAT3 (zinc finger matrin-type 3)

Down-regulated or lower (11):
- NFIB (nuclear factor I B)
- RHOBTB3 (Rho related BTB domain containing 3)
- LTF (lactotransferrin)
- SOX9 (SRY-box transcription factor 9)
- LYPLA1 (lysophospholipase 1)
- SLC7A11 (solute carrier family 7 member 11)
- CHI3L1 (chitinase 3 like 1)
- SGCB (sarcoglycan beta)
- FSTL1 (follistatin like 1)
- FMO2 (flavin containing dimethylaniline monoxygenase 2)
- PODXL (podocalyxin like)

Gene list: LJP008 A549 24H-CX-5461-1.11
